Gene list: TP53RK knockdown 96h HA1E
Species: Homo sapiens
Database: Enrichr library L1000 Kinase and GPCR Perturbations
Set type: genes differentially expressed after knockdown, knockout, mutation or overexpression of the named gene
Resource: https://clue.io/

Up-regulated or higher (300):
AARSD1, ABCB11, ABHD11, ABHD18, ABL2, ACOT7, ACTR8, ADAM2, ADAMTS20, ADARB2, ADGRV1, AGFG1, AGFG2, AKAP8, AKIRIN2-AS1, AMH, AMPD2, ANKZF1, ANPEP, APOO, ARHGAP28, ATOX1, ATP13A2, ATP2B3, ATXN3L,
B9D1, BCKDHB, BMP8B, BTG4, BTN2A2, C11orf24, CCDC170, CCDC33, CCL23, CD207, CDC20, CEP250, CEP63, CGA, CGREF1, CHRNA6, CHRNB4, CIITA, CLEC16A, CLEC4E, CNOT4, COASY, COQ8A, COX10, COX6A1,
CPEB3, CREBZF, CRHR1, CROCC, CRYBA1, CTIF, DCPH1, DDX1, DGKE, DGUOK, DHCR7, DHRS7, DNAH2, DNAI2, DOCK5, DPM1, DRC11, DUSP22, DZANK1, EBF2, EDRF1, EFCAB11, EIF2B5, EIF5A2, EIF5B,
EPB41, ERG28, EXOG, FAM149B1, FASTKD4, FBXW7, FHL1, FNDC8, FOXL1, FRK, FSTL3, FUT3, FUT7, GAPDHS, GARNL3, GBF1, GCM1, GIGYF2, GPATCH1, GPATCH4, GPR135, GPR68, GRIP1, H2AC13, H2AC14,
H2AC4, H2BC10, H2BC6, H2BC7, HCAR3, HEXB, HK1, HK2, HMGN5, HOXB8, HOXD12, HRH4, HSPA9, HTN3, ICMT, IDE, IFNA2, IFNA21, IFNB1, IL16, IL17RC, IL1R2, ITGB3, JAM3, KAZN,
KCNC2, KCNJ13, KCNK13, KEAP1, KERA, KIF25-AS1, KISS1, KLF17P1, KLHL29, KRT75, KRTAP1-1, L3MBTL1, LAG3, LAMA2, LCOR, LIG4, LILRP2, LINC00837, LLPH, LMBRD1, LMTK1, LOC100129250, LOC100287483, LOC100507284, LOC284244,
LOC730227, LPL, MAGEC3, MAGEL2, MAK, MAMLD1, MAP3K20, MCPH1, MED31, MIA3, MKRN3, MLLT3, MMP27, MMRN1, MRPS14, MRPS18C, MTF1, MTMR7, MTNR1B, MTUS2, MUSK, MYB, MYO15A, NAP1L3, NBAS,
NCBP3, NDUFAF1, NDUFB11, NEUROD4, NEUROG2, NFATC1, NFATC3, NFKB2, NFRKB, NHP2, NKAIN1, NOL3, NOP16, NPHP1, NR3C1, NSD3, NSUN7, NXT1, OBP2A, OPRM1, OR7E156P, PACRG, PCDHA10, PCDHA2, PCDHB11,
PDCD11, PFKFB4, PGGT1B, PHLDB1, PIK3CG, PLEKHA8P1, PPEF2, PPIA, PPP1R12A, PRPSAP1, PRUNE1, PSMD8, PSMG2, PVT1, RAB40AL, RAD52, RALGPS1, RAP1B, RAPSN, RASAL2, RBMXL2, REPS1, RFPL1, RNF32, RPA4,
RPN1, RPS6, SATB1, SCGB1D1, SEZ6L, SFRP5, SIGLEC5, SIRT4, SLC13A4, SLC25A30, SLC29A2, SLC30A10, SLC30A4, SLC35B1, SLC36A1, SLC37A4, SLC43A1, SLC5A7, SLC6A2, SLC6A20, SMIM7, SMR3A, SNTB2, SNTG2, SOX30,
SPOP, SRRM2, SSUH2, ST20, ST8SIA3, TACC1, TAS2R7, TDRKH, TEX12, TFAM, TLL2, TLX2, TMEM214, TMOD2, TNNT1, TNP2, TPH1, TRAF3IP2, TRIM48, TRMT112, TRPC3, TSKS, TSPO2, TSSK1B, TTTY14,
UNC93A, UQCRFS1, VEGFD, VENTXP1, VGLL3, VIP, WAS, XYLB, YBX3, ZFP37, ZHX3, ZMPSTE24, ZNF174, ZNF185, ZNF287, ZNF391, ZNF419, ZNF443, ZNF549, ZNF592, ZNF672, ZNF778, ZNF821, ZNHIT2, ZZEF1

Down-regulated or lower (300):
PES1, RUSF1, GLUD2, CDC27, SCN1B, STRN, CALCOCO2, RIOK2, BCAS2, WWP2, ABCC9, LAP3, PHF24, SLAMF1, GUCY1A2, OR12D2, ATF7IP2, SLC1A6, KLHL24, MCAT, C14orf93, CYB5R3, BCAS3, BCAS1, RAB35,
GLE1, KCNA1, LGALS2, FNDC4, MAST3, NCAN, SV2A, ATP5PB, DGCR8, GTSE1, SULT4A1, GUF1, CLEC4M, TTC13, FLJ11710, DNASE2, AUH, NEK2, POGK, TCF25, RAPGEF5, DCAKD, MAN1A2, SSH1, C1orf116,
CHM, MFHAS1, TBCC, ZC3H7B, YIPF3, FLT4, RBMS2, THTPA, LPAR3, MMRN2, FZD8, SHC3, DDT, SDC1, ACTG2, HS3ST2, ISG20L2, BAP1, TRPM8, EDNRB, HOXD13, ITGAX, NOX4, CCRL2, C1orf21,
ZNF350, EGOT, ZBTB44, ZKSCAN3, EIF3J, STX2, FUBP1, MTMR6, DHX40, PRSS53, ATXN10, RBMX, CAV2, PAFAH2, CSNK2A2, PPIB, EN2, PTGS2, TMEM165, CTLA4, DDAH1, FAM131B, KCNAB3, IPO9, CNTFR,
CLBA1, ACVR2A, QRICH1, QPCTL, PSMD14, CARD10, EPB41L4A, FANCG, HMGN2, CA10, DKK2, ERI3, MPZL2, BPHL, GOSR2, ERF, ADGRF5, STS, DOCK9, CA5B, NOS1, KMT2D, NPR1, NLGN3, PRKACA,
CLEC2D, DNAJC8, POLR1E, AGGF1, SZT2, NEK3, CHRM4, IHH, MBP, CENPI, APOC1, CNIH4, IVD, PSPN, ITPKB, GRB7, HBP1, CENPU, KIAA0513, ULK2, TOE1, NLK, WDR73, CYCS, ITGA9,
LOC728855, SH2B2, DDX5, GID4, ABCD4, POM121, GCLC, IGLV2-23, RAB21, TAF6, ZNF593, SHC1, RAD54L, IGF2BP3, BRSK2, UTP18, AKAP9, HPGD, PLXNA2, CTH, GRIK1, REL, SNAPC4, BCL2, SNN,
COIL, GCDH, MIR9-1HG, RCL1, SMAD9, MSR1, AQP4, OLR1, UNC45A, RAD51C, ZKSCAN4, GRTP1, COLQ, FBXO24, ZER1, PLEKHM1, FRS3, ZBTB39, PIGZ, INPP5J, SLC17A4, NDRG4, PATZ1, KIAA0319L, GTF3C3,
ADCK2, DIAPH2, B4GALT2, ERBB2, PSMA1, KLK3, SYT1, FEZ1, C3orf18, GLUD1, HOXD9, MORF4L1, CD99, SDF2, FLT1, GPR37L1, ECHDC1, KCNA4, LRRC19, SVIL, ERAP1, PIK3R2, TRIB3, MLL4, IQGAP1,
ITGA6, GZMH, SNPH, PRUNE2, ACTL6A, USP46, UBA3, CD44, TJAP1, GPR107, MAGOH, NPAS1, ZNF395, CADPS2, NVL, TES, SLC20A2, EPB41L4A-DT, APOLD1, SBF1, RPL7, PCBP2, MYO1B, HLA-F, MYH15,
LRRC37A4P, PSMC3, MAGEH1, TBC1D8, POU5F1B, ARHGAP1, RADX, PRX, HCG4B, LTA4H, HDGFL3, MTMR9, PRDX2, GINS1, MIR22HG, SCNN1G, GMNN, CSTF2T, PCSK7, VPS28, SUSD5, SFT2D2, FLAD1, CRK, KCNA3,
GNAT1, TRAV8-3, MMP11, TRBV10-2, PPWD1, OCLM, DND1, PRDM4, EVI5, SLC66A3, GPR32, GTF2B, MYO9A, PCYT1A, KDM1A, MC2R, GNRH1, CASKIN2, FKRP, HTR6, RBM15B, RSL24D1, CDH8, GALT, IL5RA
